Organism: Homo sapiens
Source: Enrichr library LINCS L1000 Chem Pert Consensus Sigs
Set type: genes differentially expressed after treatment with a drug or compound
Resource: https://maayanlab.cloud/sigcom-lincs/#/Download

Up-regulated or higher (247):
RPS4Y1, AKTIP, COQ8A, PGK1, ALDH3A1, MSRB2, SCEL, SRP72, KHDRBS3, KCNK1, NDRG1, KRT10, ENO2, IGFBP2, CRYBG1, FAM107A, FCGBP, AK4, KLHL23, HAL, BSPRY, MAFB, BCL11B, CHMP6, MS4A6A,
KRT5, KLK7, RPL36, S100A7, GRB14, SSBP2, DAPK1, LGALS9, TNFAIP2, CXCL8, LTF, TM4SF1, PI3, CP, SUMO3, CXCL10, RPN2, EPHA4, PALMD, SERPINB2, SVIL, CST6, S100A2, TNFAIP3, PRKCH,
PLOD2, MGAT4A, GPRC5C, CAPZB, ACO1, IPO7, F3, ZNF430, CAV2, RNF167, CD34, HGD, COG7, CPVL, TANK, RORA, NDN, STEAP1, TGFBR2, ETHE1, LY6D, FOXC1, PIGP, S100A9, KRT1,
ACP6, MGP, PBX1, LAP3, EPAS1, CAMK2N1, APOA2, RGCC, ITM2A, MMP10, CD163, TNC, ANXA3, MYO6, CST3, TJP2, NUP85, EPHX1, NRCAM, KYNU, SPIN1, DSC1, STC1, AKR1B10, CTSH,
ATG5, CXCL9, PLEKHA1, STAB1, CREB1, CLEC2B, ARHGAP29, LCE2B, YPEL5, EFNA1, RNASE6, ATP2B4, NAXD, VAMP5, PPP1R13B, LCN2, LRIG1, DEFB1, PERP, TRAF1, SERPINB4, DSG1, C3, RHOB, KDM3A,
CSF1R, TMPRSS4, APBB1IP, BCLAF1, SERPINA3, SERPINB8, CTSC, RAD23B, MTUS1, HACD3, S100A8, SRPX, VPS13D, OSMR, PDE4B, RAB25, PECR, ARG1, ASPH, SELENOW, PROM1, RBP1, PCYOX1, HP, NSA2,
SCYL2, IKZF1, CXCL5, COL18A1, PLPP1, KDM5D, DLG5, NPC2, EIF4A3, ACKR3, AIF1, EPHB4, GRB2, MPZL2, SELENOP, IDO1, HDHD3, ATP6V0E2, SET, LMO4, AHSG, OXA1L, ABCG1, NCALD, SELE,
FAM162A, CALML5, RNASE2, CD14, NQO1, HHEX, PPL, CITED2, ESD, GPX3, ALDH1A1, GCFC2, ACKR1, DCBLD2, EMX2, RARRES1, FYB1, SELL, CYB561, KLHL21, TPM4, MECOM, EML4, FGG, TARBP1,
IQGAP2, COXFA4L2, KRT6A, DHRS3, ITGB8, IL17RA, CEP70, E2F2, CLU, PFN2, LSM5, ALOX5AP, RABL3, FYCO1, FCMR, HEBP2, PCCB, PODXL, PFKL, IL6ST, MAPK14, CST7, ANXA1, MRPS18B, ABLIM1,
CXCL1, APEX1, KRT2, DAZAP2, SRPX2, GTF2I, ME1, SPRR1B, SERPINB3, RBPMS, HIGD2A, GLDC, MICALL1, ERG, TF, F2RL1, TACSTD2, TMEM45A, GORASP2, VSIG4, NFIB, ZNF91

Down-regulated or lower (250):
USP6NL PPARG TPST2 SOHLH2 MAGEA1 IMPA1 SMCHD1 NR3C1 CXCL12 PIM2 GREB1 S100P FGFR2 GUSB RND3 PTCH1 ADCY9 SLC20A1 P2RX5 MYBL1 HMGN4 PRSS3 ARHGAP5 GPNMB SATB2
TUBA1A CD40 MAB21L2 LUM FABP4 SYT1 EHD3 RAB11FIP1 AASDHPPT TFF3 THBS1 LAMP5 GNAS LPCAT1 SFRP4 LGALS3 MAGEA6 ATP5IF1 LPL SRGN SLC35D1 ST6GALNAC2 IFITM1 ARNT2 LEF1
TIMP1 XYLT1 ACSL5 AGR2 CLIC5 PCOLCE PIP5K1B SLC7A5 BST2 FSD1 MX2 CRYM RTN2 SINHCAF DMBT1 CEACAM7 PYROXD1 WASHC4 PLEKHA5 ANXA4 NOTCH2 ZBTB18 CHGB SEZ6L2 ACP5
PID1 DEFA5 COL16A1 CDC42EP3 HSD17B2 SLC30A1 GMFB GGH PJA1 FBP1 JMJD6 FZD2 COMP PDE4A TOB1 POU2AF1 GOLT1B HAPLN1 CHST15 ROBO1 EGR2 CCNG2 PLK2 ARMCX1 LEPROTL1
HOXC6 GPA33 CDH17 IRF9 SUPV3L1 MLPH CEACAM6 CKS2 LPCAT4 SCGB1D2 EPHB2 CD52 SIRPA PLEKHM1 ETNK1 CTSE MGAT2 COL11A1 SOCS1 NLRP2 TRPV2 RECQL VPS26A CISH PLAT
ISG15 SV2C RGS4 CCDC92 SLC1A1 TVP23B GSPT2 ISYNA1 RAP2B FEZ1 DNAJA3 DPYSL2 PCK1 CPT1A CCL5 CYP1B1 SIDT2 GLRX2 TMEM158 SLC26A3 CMAS SERPINI1 RHOBTB3 CDC20 ADRB2
SLC7A1 CD38 PFKM PWWP3A PDGFRA TAP1 ADO SMAD7 LGALS1 DCN TM2D3 STK38L CEP170 SPINK1 MAGEA3 RBBP8 SNAP25 ZEB2 VDR CEACAM5 EDNRA PAPSS2 IFI6 EYA1 SERPINE2
ENPP2 CD70 CEMIP PPP1R3C DLC1 ADAM19 IFIT1 DUSP7 MDFIC GPER1 HNMT MAGEA12 PENK SNAP23 INTS13 RSAD2 GREM1 CDH1 GLS EMP3 ADIRF TCTA GATM FXYD3 TMEM70
FUT8 EEF1A2 OLFM4 ADGRG2 TRIM8 FOXF2 DNM1L PLIN2 CDH11 NDNF IFIT3 CASP10 ADGRE5 SNAI2 HK2 PIEZO2 TMEM255A PHLDA1 KRT19 SEMA5A BICC1 APOE SLCO4A1 KRT7 CD36
FRZB EMP2 PLAC8 PAPSS1 ASS1 BEX1 CRISPLD2 CSGALNACT2 CCL4 COL14A1 RNF6 MME ID1 LY6E ABCA8 POSTN TIMP3 TUBB2B FKBP1B HPGD CAPRIN2 TFF1 JCHAIN S100A6 SGK1

Set: ABT-702
